Organism: Homo sapiens
Source: Harmonizome dataset LINCS L1000 CMAP CRISPR Knockout Consensus Signatures
Set type: gene perturbation
Association: gene-gene associations by differential expression of gene A following perturbation of gene B
Measurement: gene expression by L1000 assay

Increased expression (250):
LTF, SLPI, TACSTD2, S100A8, CSTA, PLBD1, LCN2, PNMA2, CHI3L1, S100A9, COG7, MYBPC1, KRT13, SSBP2, ALOX5, TNFSF10, IL1RN, GNAS, EMP1, GABRP, MGP, CFI, POSTN, LGALS13, MUC5B,
HLA-DQA1, SPRR3, LTA4H, ADORA2B, EYA2, GPRC5A, NQO1, ALOX5AP, KRT15, AUTS2, KRT19, GSTP1, C5AR1, SOX11, WFDC2, DOK5, FCGBP, ZIC1, FXYD5, APOC1, TSPAN8, IGFBP2, ARHGDIB, FABP5, CHST15,
ANXA3, CLEC7A, ITGAM, MMP7, LAPTM5, MTUS1, SIRT3, SMAGP, CEACAM6, CD58, CYP4B1, IGLL1, TNNC1, SCD5, ANXA1, GAP43, RCBTB2, ELF3, UCHL1, FPR1, AK1, CYBB, ITGB2, SLN, SELENOW,
ELOVL2, CLDN10, DEPP1, MUC5AC, CEACAM5, POLR2I, BCAT1, TRIP6, FABP7, ABCG2, CD14, OPHN1, MAL, IFITM3, ADAM10, PAK1, RUBCNL, RGS4, LAMP3, PAPSS2, MALL, CDH1, FAR2, CAPG, DAPK1,
TARBP1, TREM1, LAMB3, ICAM2, CAPNS1, FAM171A1, PITX1, ARID4A, B4GALT6, CLEC5A, KRT6A, CLTB, OLFM4, ALDH3B1, SLC6A14, PMP2, SFTPA2, FN1, DNMT3A, PRMT1, CES1, DDX11, TREM2, RGS10, SCEL,
CSTB, ZMAT3, FXYD3, COX7A1, TGM2, SERPINA1, POLR2J, TMPRSS4, SCPEP1, CYP27A1, CHST2, CHST11, STEAP1, AQP4, ATP1A2, H2BC5, ITPKC, BAX, TMOD1, IQGAP2, CLNS1A, SERPINA3, SFTPD, GLUL, ITM2C,
SLC4A4, MET, PLCB1, MLF1, HACD1, LPAR6, LAT2, FXYD1, C3, RSL1D1, PI3, ALDH2, SELL, SCGB1A1, CRK, LY86, MUC16, ALDH1A2, PRKCQ, MDK, B3GNT2, SERPINB1, ZDHHC6, MUC4, ANXA2P2,
DHRS3, HCLS1, HEY1, STAC, CHI3L2, GALNT12, VSNL1, COX6B1, PGD, OSBPL9, CHP1, RAB31, TMC5, HAMP, CTSE, STK38L, MSX1, ABCC3, VPREB1, SH3BGR, BCL2, CCL20, CTSD, GARS1, PADI2,
DPYD, TM6SF1, SLC35E3, CD59, RELB, FOXG1, BBOF1, ARPC1A, IFITM2, RAMP1, DKK1, FCGRT, HPGD, STIMATE, SNCA, PROM1, PPP1R15A, TTN, TAF7, SORBS2, PLAUR, ATF3, PLIN3, VSIG4, KYNU,
SRPX2, MREG, LGALS9, LILRA2, SLC11A1, S100B, CD177, TRIM16, KRT5, TLR4, ANXA11, PITX3, LY6D, SORL1, ALDH3A2, TALDO1, TMEM231, NEBL, BTG2, DMD, CTSB, COLEC12, MARCO, S100A2, ARHGAP26

Decreased expression (249):
MAP7, TOX3, ARHGAP29, CD36, DEGS1, SCGB2A2, GNAI1, COL15A1, TFF3, NOTCH2NLA, PCK1, SLC6A8, NVL, SCUBE2, SNAI2, CALML5, DAB2, MARCKS, ENPP1, HOXC6, CGA, PDE10A, ADIRF, CXCL14, MMP3,
RNF167, SLC27A2, TPSAB1, PRKACB, ISG15, FABP4, TOB1, MYBL1, TXNIP, RTL8C, CXCL11, TGFBR3, HELLS, SLC3A1, GCH1, CDCA4, NOTCH2, APOD, CXCL10, TPD52, POLG2, PHACTR2, ARHGEF40, CPB1, GNG11,
ADGRG6, SLC39A6, GREM1, MMP1, DNAJC12, FASN, ALDH7A1, SERPINI1, CALD1, ACSL1, PIP, SERPINE2, PDCD4, PDZK1, SLC39A14, FABP1, AKR7A3, CLU, GZMA, SLC38A1, CXCL9, TXNDC9, GSTM3, COMP, CPE,
CADM1, FAM13B, AKR7A2, FUBP1, SYNGR3, SCGB1D2, RRM2, PPARG, NBPF10, MAP3K5, SEPTIN10, GZMB, TUFT1, COL4A5, HOXB6, CNIH4, HMG20B, SST, SLC30A1, CCL19, CCL8, MT1X, SNX7, RIN2, CFD,
TENT5A, HSD17B2, SFRP1, PCSK1, IFIT1, DNAJA3, PAFAH1B1, PPP3CA, WT1, AKAP8, SLC7A8, CTSK, FSTL1, GNA11, ZBTB20, LONP2, TFAP2C, TM9SF3, BBX, ELF4, PEX3, ELANE, CXCL12, CTBP2, CTSA,
CAPN2, SLC33A1, TYRP1, LYST, NDRG1, SUCO, CHMP6, ASPH, FBN1, SPOCK1, LORICRIN, PTGER3, MMP2, BICC1, PTK6, FGF13, ENPP2, RASIP1, DCXR, PRRC2C, CRYBG3, HS2ST1, FGFR2, ABCB1, CHN1,
LUC7L3, FBXO5, PLIN1, PLXNC1, DSC1, PDE2A, CAV1, FAM13A, TXLNA, FANCI, HOXD1, GNAL, PLAU, KLF11, EPB41L3, PHF20, ACKR1, COQ8A, FST, IKZF1, ACSM3, RHOBTB3, VCAM1, PDGFD, CDYL,
FNBP1L, TNS3, ADIPOQ, DLG5, CHGB, PRKCZ, E2F3, MYO1D, NEMP1, PLSCR3, EFHD1, CAMK2N1, TBL1XR1, MAT2A, DSG1, MT2A, IFI27, FBXO28, DSE, CLC, SYNE2, SEMA6A, WFDC1, PDGFRA, SHMT1,
NFIB, ACE2, ZBTB38, PRDX2, AMOTL2, CHAC1, L1CAM, AMIGO2, ESYT1, DDX3X, PLOD2, TMEM106B, UGT2B15, MOK, GZMK, SPON2, CRIM1, DNAJC6, STXBP2, AZGP1, COL11A1, MT1H, HCRT, CDSN, PLA1A,
PLPP1, TCEAL9, AP1M2, HAUS3, BCAP31, UBR4, TENT4A, TAX1BP3, CCR7, FBXO21, F13A1, PCGF3, MT1G, UGT2B17, GPR137B, NPTX1, CPS1, CKS1B, CCL5, PDE8A, MTCL1, TGFBR2, ATP2A3, FGFR1

Gene set: GABRG1
gamma-aminobutyric acid (GABA) A receptor, gamma 1. The protein encoded by this gene belongs to the ligand-gated ionic channel family. It is an integral membrane protein and plays an important role in inhibiting neurotransmission by binding to the benzodiazepine receptor and opening an integral chloride channel. This gene is clustered with three other family members on chromosome 4. [provided by RefSeq, Jul 2008] (NCBI Entrez Gene Database, 2565)
Link: https://ncbi.nlm.nih.gov/gene/2565
